Organism: Rattus norvegicus
Source: Enrichr library TG GATES 2020
Set type: genes differentially expressed in rat or human cells and tissues after a compound
Resource: https://toxico.nibiohn.go.jp/english/

Genes (57):
- Trib1 (tribbles pseudokinase 1)
- Slc38a2 (solute carrier family 38, member 2)
- Arhgap24 (Rho GTPase activating protein 24)
- Slc41a1 (solute carrier family 41 member 1)
- Ptprj (protein tyrosine phosphatase, receptor type, J)
- Cidec (cell death-inducing DFFA-like effector c)
- Cirbp (cold inducible RNA binding protein)
- Retreg1 (reticulophagy regulator 1)
- Gpam (glycerol-3-phosphate acyltransferase, mitochondrial)
- H2AW
- Hycc2 (hyccin PI4KA lipid kinase complex subunit 2)
- Plk2 (polo-like kinase 2)
- Tp53i13 (tumor protein p53 inducible protein 13)
- Hspa1a (heat shock protein family A (Hsp70) member 1A)
- Gys2 (glycogen synthase 2)
- Id4 (inhibitor of DNA binding 4)
- Rhobtb3 (Rho-related BTB domain containing 3)
- Tifa (TRAF-interacting protein with forkhead-associated domain)
- Tmem164 (transmembrane protein 164)
- Nacc2 (NACC family member 2)
- Exosc3 (exosome component 3)
- Comp (cartilage oligomeric matrix protein)
- Mcm10 (minichromosome maintenance 10 replication initiation factor)
- Wasf1 (WASP family member 1)
- Vopp1 (VOPP1 WW domain binding protein)
- Ppfibp2 (PPFIB scaffold protein 2)
- Chd7 (chromodomain helicase DNA binding protein 7)
- Fkbp5 (FKBP prolyl isomerase 5)
- Itga6 (integrin subunit alpha 6)
- Chka (choline kinase alpha)
- Nr1h4 (nuclear receptor subfamily 1, group H, member 4)
- Heatr6 (HEAT repeat containing 6)
- Mex3b (mex-3 RNA binding family member B)
- Mtss1 (MTSS I-BAR domain containing 1)
- Id2 (inhibitor of DNA binding 2)
- Slc25a32 (solute carrier family 25 member 32)
- Inhba (inhibin subunit beta A)
- Esm1 (endothelial cell-specific molecule 1)
- Znrf1 (zinc and ring finger 1)
- Azin1 (antizyme inhibitor 1)
- Cldn10 (claudin 10)
- Sorbs3 (sorbin and SH3 domain containing 3)
- 2610008E11Rikl (RIKEN cDNA 2610008E11 gene like)
- Stat3 (signal transducer and activator of transcription 3)
- Rprm (reprimo, TP53 dependent G2 arrest mediator homolog)
- Kctd6 (potassium channel tetramerization domain containing 6)
- Tomt (transmembrane O-methyltransferase)
- Mfsd2a (MFSD2 lysolipid transporter A, lysophospholipid)
- Insig2 (insulin induced gene 2)
- Zswim6 (zinc finger, SWIM-type containing 6)
- Ccna2 (cyclin A2)
- Zfp704 (zinc finger protein 704)
- Tcf7l2 (transcription factor 7 like 2)
- Sdc4 (syndecan 4)
- Rhbdf2 (rhomboid 5 homolog 2)
- Arhgef37 (Rho guanine nucleotide exchange factor 37)
- Tagap (T-cell activation RhoGTPase activating protein)

Gene list: 9hr lornoxicam
